Set: Perindopril (erbumine)_C-33 A
Species: Homo sapiens
Database: Harmonizome dataset Tahoe Therapeutics Tahoe 100M Perturbation Atlas
Description: Perindopril (erbumine) perturbation in C-33 A cell line (Tahoe Therapeutics)
Set type: drug perturbation
Association: gene-drug perturbation associations by differential expression of gene following drug perturbation
Measurement: gene expression by RNA-seq

Increased expression (100):
SLIT2, ERBB4, CTNNA2, TENM3, RAD51B, NPAS3, FMNL2, APBB2, PRKDC, CDH18, CTNNA3, NEBL, SCD, CADM2, IMMP2L, ARHGAP32, HSP90AB1, SOX5, EIF4G3, P4HA1, TTC28, LDHA, HNRNPU, HSP90AA1, ZCCHC7,
PTMA, PRICKLE1, LRBA, ACACA, UBR5, NR5A2, EEF2, HSP90B1, ENO1, TBC1D32, PABPC1, LRPPRC, ZFP36L1, NR6A1, DNAJC5, OSBPL10, BACH2, NPM1, HSPD1, CELF2, PTPRG, RBPJ, PTK2, ALDH7A1, TBC1D5,
TAOK1, USP34, HNRNPR, DENND1A, EMP1, MCTP1, SBF2, KTN1, SLC2A3, TEAD1, TOX, LIMS1, PARD3, IGF2BP3, RSL1D1, SRPK2, PIAS2, CDKAL1, NR4A3, SMG1, SERBP1, SRRM1, MYH10, GNPDA1, TAF15,
SMYD3, ERC1, ESYT2, MACF1, KMT2C, TTC17, MLLT10, ZNF638, LARS1, PHIP, SMARCC1, ZNF407, ILF3, TTC3, RFLNA, CCNY, TRIO, ARB2A, CTBP2, MIB1, LDLRAD3, PRPF40A, RABGAP1L, ACTG1, ARID1B

Decreased expression (100):
STAT1 VCL EGR1 RPLP1 ZNF608 ADGRG6 LOC112694756 MAP3K14 RPS19 PDE4D RTN4 RPL23 RPL9 TPT1 ELF2 STAT3 RPS28 PABPN1 COL5A2 HMGB2 ATP5F1E CTNND1 RPL34 RIGI RPL26
ZNFX1 HELZ2 PRELID2 DNAJC1 SMURF1 GNAS GBE1 NID1 RPL35 VMP1 ZC3H12B TMEM41B MYL12A RPS20 RPL17-C18orf32 RPL13A PPP3R1 NEGR1 RPS21 RPS6 ELOVL5 RPL36A HHIP PITPNB SEMA3D
PPP2CB HNRNPD RPLP2 TPTEP2-CSNK1E MIDEAS DCUN1D3 UBE2D2 TJP1 WDPCP HELB DENND5A RPL28 ANP32B POLR2A VIM KBTBD2 IFI6 FBXO11 TNFRSF10B MAP1B RPL11 BCL2L2-PABPN1 RAB7A RPL36 PROS1
FAM169A PNRC1 ANKRD12 KLF6 WDR26 SCLT1 ISG15 IL6ST TDRD7 ADNP SREK1 CDCA2 DDAH1 NCAPG ROBO1 ZNF33A TET2 CTCF BHLHE40 TSC22D2 VPS37B SPRED2 FERMT2 RAD21 CHSY1
